Organism: Mus musculus
Source: Enrichr library TF-LOF Expression from GEO
Set type: genes differentially expressed after knockdown, knockout, mutation or overexpression of the named gene
Resource: http://www.ncbi.nlm.nih.gov/geo/

Up-regulated or higher (212):
1110059G02Rik, 1438926_AT, 1700128E19Rik, 2810032G03Rik, 2900022M07Rik, 3830403N18Rik, 4930471E19Rik, 4930562F07Rik, 4931406H21Rik, 4933436I20Rik, 5330439B14Rik, 6330562C20Rik, 9130007G19Rik, Abi1, Abl1, Acss1, Actb, Actc1, Actg1, Adam1b, Adcy1, Adh7, Ankrd33b, Ankrd44, Arhgap24,
Armc9, Arpp21, Aspa, Atg12, AU022047, AU023357, AV247381, AV322844, AW047018, AY074887, B4galt1, BB032447, BB284011, BB380163, BB437157, BB446560, BB710772, BB748702, BE947686, BE948370, BE952410, BE989574, BF461103, BF466910, BG066267,
BG069057, BG069641, BG071357, BG976607, Bltp3b, BM239888, Bmp1, BQ031298, C730034F03Rik, Cabcoco1, Cadm2, Capn3, Casr, Ccdc150, Cd4, Cd7, Cd93, Cdh13, Cdk5r1, Cmah, Cnn2, Cnn3, Cnnm4, Col9a1, Coro1a,
Cox6a2, Cphx1, Cyp3a11, D130017N08Rik, D16Ertd472e, D730050C22Rik, D9Ertd596e, Ddx46, Defb45, Depp1, Dipk1a, Dntt, Dppa2, Dse, Ears2, Eci3, Eif3c, Eloa, Etnk1, Fam234b, Fbxw4, Fcrl1, Fgfr4, Gjb2, Glt6d1,
GM14548, Gm19544, GM19576, Gmfb, Gng2, Golgb1, Gpr151, H2-M3, H2bc21, H2bc4, Hcfc1, Hck, Hnrnpd, Icos, Ikzf1, Il13, Il6ra, Irag1, Ivns1abp, Kcnc1, Kcnq3, Kdm5d, Kif1a, Krtap3-3, Letmd1,
Lin7c, Lmod2, Lpar1, Lsm4, Mef2c, Mfap2, Mindy1, Mrpl15, Mrpl30, Myo1h, Ncoa7, Ndrg1, Neurl2, Nfyb, Nicn1, Nkg7, Nr2f6, Nrsn2, Ntng1, Nup155, Osgep, Ostm1, Oxct2a, P2ry12, Pcdh8,
Pcdha10, Pde1a, Pdzd4, Phf3, Phf7, Pkib, Pla2g4b, Plek, Ppp1r16b, Ppp3cb, Prm3, Rabgap1l, Ralgapa1, Rap2b, Rasgrp3, Rbm47, Rbmx, Rfpl4, Rfx2, Rit2, Rnf141, Rpl7-ps8, Saa3, Satb1, Sec22c,
Sla, Septin10, Serpina10, Sf3b1, Sgk3, Slc14a1, Slc18a1, Slc1a3, Sntb2, Srp72, Stn1, Syn2, Syncrip, Tecrl, Thrap3, Tlr7, Tmem108, Tmem183a, Tmem275, Tnfrsf21, Tpm2, Tpm4, Trps1, Tspan2, Tspan9,
Ttc13, Tubb5, Txndc15, Tyrobp, Ubald1, Uqcr10, Wdr1, Yipf3, Zeb2, Zfp599, Zfp781b, Zxda

Down-regulated or lower (230):
2510009E07Rik, 4930486L24Rik, 4930507D10Rik, 4930570B17Rik, 5830468F06Rik, A230009B12Rik, A830039H05Rik, Abhd5, Acads, Adarb2, Adck1, Aftph, AI414108, AI849810, AK129341, Aldoa, Alx4, Ankrd54, Ap2b1, Apob, Arap1, Arhgap1, Arhgef40, Arl4a, Asb1,
Atxn2l, Atxn7l2, AV238942, AV277246, AV379327, AW556294, AW987547, BB312654, BB329590, BB334885, BB767526, BC030336, Bet1l, Bicd1, BM205932, C2, C78024, Cables1, Cand1, Capn15, Cbx4, Ccdc57, Ccnjl, Cdc42bpa, Cerk,
Chaf1b, Cic, Col12a1, Cracd, Csn1s2a, Dcbld2, Ddx50, Dio2, E130308A19Rik, Edc4, Eef2, Efna1, Ehf, Eif2b2, Emilin1, Ercc2, Esyt1, Exd2, Fabp4, Fam149b, Fam161a, Fbn1, Fbxo4, Fmnl1, Foxj3,
Fpr3, Gaa, Gatad1, Gbe1, Ghdc, Git1, Gkap1, Gm3893, Gm7334, Golga4, Gpsm1, Gtf2ird2, H2-T22, Hapstr2, Hid1, Hmgn3, Htr6, Id4, Idua, Inpp5d, Ippk, Irak1, Jag1, Klc3, Klhl2,
Klhl26, Klra7, Limk1, Lingo3, Lrwd1, Lztr1, Maco1, Map2k3, Map3k4, Map9, Mboat2, Mcl1, Med19, Men1, Mier2, Mmp24, Mog, Mprip, Myo1b, Naa35, Nefl, Nelfb, Nfic, Nfx1, Nisch,
Nnat, Nol4l, Nova1, Npdc1, Npy6r, Nt5c2, Nt5e, Ntn4, Or2bd2, Pacs2, Pcbp4, Pef1, Per1, Pex6, Pgap6, Pip5k1b, Plxdc2, Pop5, Ppp1r12c, Ppp2r2a, Prdm10, Prdm4, Prkch, Prkd1, Prmt2ip,
Prss51, Pygl, Rab11fip3, Rab27b, Raf1, Ralgds, Rbfox2, Rbm39, Rela, Rhof, Riok3, Rnf125, Rtel1, Ryr1, Safb, Sbf1, Scn8a, Scrn1, Sec31a, Septin3, Sesn2, Sestd1, Sin3a, Sipa1, Skic8,
Slc25a25, Slc35a1, Slc35c1, Slco2b1, Slx4, Smox, Smpd2, Sorbs2, Speer4a1, Spon2, Srf, Stat6, Stx17, Supt5, Supt6, Sync, Taf8, Tapbpl, Tcaf1, Tgfbr2, Thoc3, Timp3, Tle1, Tmem161a, Tmppe,
Togaram1, Tpst2, Trmt2a, Tro, Trpc4ap, Trpm2, Tspan7, Tssc4, Tssk1, Ube3b, Ube4a, Ubp1, Urgcp, Vps11, Vps9d1, Xab2, Xpo5, Zbtb5, Zcchc9, Zdhhc18, Zfp335, Zfp341, Zfp513, Zfp598, Zfp639,
Zfp64, Zfp655, Zfp862-ps, Zfp983, Zfyve21

Gene list: srf 20709909 hematopoietic stem cell lof mouse gpl1261 gds3732
Study: GDS3732
